Comparing Perfusion Hydrostatic Pressure GSE69206 1
Homo sapiens, Enrichr library RNAseq Automatic GEO Signatures Human

Study: GSE69206
Set type: genes differentially expressed between conditions of a GEO RNA-seq study

Up-regulated or higher (250):
TXNRD1, KCNA4, IARS1, EGLN1, SLC3A2, MXI1, VCAM1, CCNG2, ALDH1L2, SYNJ2, VSIR, CCNG1, PENK, NCOA7, KAT6B, CLEC3B, COMP, SLC35E2B, ALDH3A2, STK24, SHROOM3, JDP2, FGF1, IGFBP4, ASAP2,
CH25H, CD24, PLAGL1, SEL1L3, GCLC, SLC6A6, SERPINE2, QSOX1, GOT1, GARS1, STC2, PNRC1, XPOT, EEF1A1, UBE2H, SLC6A9, PCK2, TXNIP, ARL4C, TUBE1, EIF4EBP1, BMERB1, F3, TRIB3, LOC102724560,
ARHGEF2, CEBPG, WNT5A, PTGS2, MARS1, PTGER2, ALDH1A3, HSPB6, DDR2, GCLM, CA12, ECH1, HERPUD1, CDKN1A, HMOX1, ITGA11, PFKP, DAPK1, TNFRSF10B, SCUBE1, NUPR1, SERPINE1, TMEM47, HS3ST3B1, KCTD9,
SVIL, KIF20A, FGF2, EPB41L4B, ANKRD11, ERRFI1, LARP6, CDK19, CRLF1, TGIF1, BIRC3, KLHL5, HMGA1, EEF2, ATOH8, SNHG32, PSD3, CSF1, FYN, TBX15, NDRG1, HLA-B, GTPBP2, MEF2A, NR1D2,
LOXL2, SHMT2, CDH13, VEGFA, SLC7A2, PHACTR2, SIPA1L2, IL16, RGS16, BNIP3L, KY, HERC4, PSAT1, MTHFD2, SMIM14, EIF2S2, ADM2, C3, PTGIS, CARS1, FST, SQOR, GGH, PXK, LXN,
TNFAIP3, CBS, ARRDC3, NTN4, TIPARP, TKT, CRIM1, UST, SLC38A1, SLC25A37, RSL24D1, ARHGEF28, HEG1, PTER, ITIH5, HECW2, MAMDC2, VLDLR, ERP29, PPP1R3C, FGD4, AKR1C1, CCPG1, NIBAN1, P4HA1,
MTHFD1L, SCRG1, ZNF395, KANK1, PPARGC1A, GDF5, MKNK2, AKAP12, SYT11, PSIP1, SLC7A11, RP1-152L7.5, ID3, SYNM, AKNA, NFE2L2, LBH, ID2, DDIT3, NLGN1, SESN2, CORO2B, IGFBP3, COL15A1, DHRS3,
TNFAIP6, PCMTD1, APOL6, MYPN, IGFBP6, PDIA5, ABHD4, TGM2, IQGAP3, TCEA1, AKR1B1, CALCOCO1, FHL1, TNXB, BST1, SARS1, FBXO32, GLDN, SLC1A5, GRB10, RDH10, SLC1A4, ATF5, GABARAPL1, ATF4,
ZNF521, PPP1R15A, NQO1, TRH, SLC7A5, CADM1, SLC5A3, DDIT4, SLC7A1, TRAK1, ABCC1, AARS1, CDCA2, PHGDH, YARS1, PPL, CYP1B1, ELN, MAMLD1, TRIM25, MOCOS, WARS1, JMY, BCAT1, GPT2,
SQSTM1, SNX9, TRIM16, NOP53, PRNP, ID1, HLA-A, IGFBP5, EBF1, ASNS, ITPRIP, SLFN5, CREBRF, PIEZO2, ASPM, PAPPA2, TARS1, STAT1, RPS6KA2, PLIN2, MEGF6, ERCC6, BNIP3, AHRR, FHL2

Down-regulated or lower (250):
ACTA2, ACTB, ACTG1, ACTN1, ADAM12, AEBP1, AHDC1, AL928654.7, ALDH1B1, AMD1, ANAPC5, ANK3, ANXA6, ARHGAP1, ARPC4, ATAD5, ATP5MC1, ATP6V0A2, BAHCC1, BMPER, BOLA3, BRCA1, CALD1, CAP1, CASP2,
CCDC8, CCN3, CCN5, CCND3, CCNE2, CD248, CD99, CDC25A, CDC45, CDC6, CDK2, CFL1, CHAF1A, CHEK1, CHI3L2, CHSY3, CLN6, CLSPN, CNN2, COL24A1, COL27A1, COLEC12, CP, CRIP1, CRISPLD1,
CSMD2, CSRP1, CTPS1, CTSK, DAAM2, DDX19A, DHCR24, DNM1, DOCK10, DSEL, DTL, EFNB1, EMILIN1, ENPP1, ENTPD7, ERCC2, EXOSC9, FABP5, FADS1, FADS2, FAM111B, FANCA, FARSB, FASN, FBXL5,
FEN1, FGF7, FHOD1, FIBIN, FKBP14, FNIP2, FRMD8, FSCN1, FUS, FZD1, GALNT1, GAP43, GASK1B, GBP1, GINS2, GMNN, GMPPB, GNG5, GNL2, GPNMB, GSN, GUCY1B1, HAPLN1, HAPLN3, HAT1,
HELLS, HIF1A, HIVEP3, HMCN1, HMGCS1, HYPK, IFITM2, IPO4, IRAG1, KLF10, KNTC1, LAMA2, LDLR, LGI2, LMCD1, LRRC32, LRRC59, LSM11, LSP1, LYVE1, MAGED1, MAGED4B, MAGI1, MANF, MAP3K6,
MCM10, MCM2, MCM3, MCM4, MCM5, MCM6, MCM8, MDFI, MDK, MGP, MICAL2, MME, MMP13, MMP3, MMS22L, MSMO1, MSMP, MSN, MTHFD1, MXRA5, MYADM, MYBBP1A, MYBL1, MYL9, NBL1,
NEDD9, NID2, NME1, NOM1, NREP, NRK, NT5DC2, NYNRIN, OLFML3, P2RY6, PALLD, PAQR4, PCNA, PCSK7, PDE7B, PDLIM2, PHLDA2, PHLDB2, PLAU, PLEKHA4, PLEKHG2, PLTP, PLXDC1, PLXND1, PNP,
PODNL1, POLA2, POLR2L, PRSS23, PSMC3IP, PSMD14, RASAL2, RBL1, RFC2, RFC3, RGS3, RIMS1, RNF144A, RPS26, RRBP1, RUNX1, S100B, SCD, SCFD2, SDF2L1, SEC61B, SEPTIN5, SERPINF1, SERPING1, SETBP1,
SLC17A9, SLC29A1, SLC35B1, SLC38A12, SLC38A5, SLC40A1, SLC52A2, SMOC1, SMTN, SNRNP25, SRSF2, STEAP1, STEAP4, SYTL2, TAGLN, TASP1, TENT5A, TGFB3, THBS2, THY1, TIPIN, TMEM119, TNC, TPM2, TPM3,
TRIB2, TSPAN18, TSPAN2, TUBA1A, TUBA1B, TUBA1C, TUBA4A, TUBB, TUBB2A, TUBB3, TUBB6, UBE2N, UBL5, UHRF1, UTP15, VCL, WDHD1, WDR76, WSCD2, YIF1A, ZNF3, ZNF354B, ZNF367, ZNF681, ZWILCH
